# IL17A
Organism: Homo sapiens
Source: CytoSig, expression response to cytokine treatment

Most responsive genes, best first:
1. Up: ATP1B1, LYN, PTGS2, IER3, NAMPT, NFKBIA, TNFAIP3, IFNGR1, KLF4, REL, CKAP4, PPIF, PRDM1, MAFF, UGCG, HBEGF, DUSP1, MAP7D1, SLC11A2, CEBPD, CLDND1, SLC25A37, G3BP1, SPHK1, MYO1E, PPP1R15A, CHAC1, RAC2, AFF4, NFKB2, SMTN, KLF6, CDYL, PDLIM5, PIM1, ZFP36, NAGK, CD82, KATNB1, SQLE, DUSP5, CLIP1, PLAT, IGFBP3, RNF19B, AKIRIN1, HIVEP2, GLUL, SMG8, FEM1B, EHD4, ULBP2, PLCXD1, NRIP1, TIAM1, PEA15, RHOG, BICD2, INSIG1, TNFAIP2, BECN1, LGALSL, TPM4, DCAF8, TICAM1, ARNTL2, MFSD10, SUSD6, ARHGAP17, TUBD1, NABP1, ATP6V1H, PLPP3, TRIO, ZBTB43, RELA, TRIP10, C12orf29, EFHD2, CDKN2AIP, JAK1, TNFAIP1, E2F3, OXSR1, ATP6V1B2, SDC4, B3GNT2, ALAS1, RASA2, PDP1, TDG, SAT1, FOXO3, MBNL1, COQ10B, SIRT7, TMEM184B, NEU1, QPCT, SCAMP2, CCT2, TNIP1, IL13RA1, ACBD3, SON, N4BP1, ATXN1, MYO1B, CHMP2B, EZR, HPS5, STK10, CARHSP1, CHMP1B, SQSTM1, PANX1, RHOB, BZW1, CRLF3, CNOT3, MPRIP, MAFG, TNC, PLIN3, NXF1, SLC39A8, SOWAHC, SYNCRIP, MT1F, STK38L, TPCN1, DUSP3, SOCS6, SPTLC2, CHIC2, TERF2IP, VDAC1, CLK3, C6orf62, CCNJ, RCAN1, R3HDM4, SLC20A2, TOR1B, RDH11, EHD1, MRPL12, ZNF217, VEGFA, FAM214B, EDN1, JMJD6, KCTD5, AKAP13, ZSWIM8, VCP, ABHD17B, GOLPH3, MFSD6, KDM7A, DYNC1H1, SLC39A6, SRSF4, UPP1, MT2A, TRIM62, RAB23, LINS1, ISG20L2, ZYX, ADAM17, RALB, ATP6V1G1, ZBTB7A, PRCC, TSR1, UCHL1, STX5, GMIP, UBE2B, CSRNP2, GNE, CYCS, CSNK1D, NAPA, CSTB, TIPARP, ARIH1, TAF13, MAEA, MED17, NRBF2, EIF1, OTUD3, DLGAP4, GMEB1
2. Down: POLI, CYBRD1, DLEU1, ACTA2, SRD5A1, LAMB1, GSTA4, DDB2, SERPINI1, GMNN, APBB2, ORC3, SSX2IP, DPH5, CLN5, ITGB5, KRT10, ABHD10, ZNF302, IMPACT, PCF11, ORAI3, THYN1, ALDH3A2, LSM2, CDKN2C, DPP4, CTNNAL1, THNSL1, ID3, NUDT21, TRIM68, HDAC11, CRIP1, PGAP1, TWSG1, C2CD5, CASP6, TXNIP, HHAT, TMEM187, BOLA1, ZMYM1, PRKACB, PFN2, PRSS23, PRKAB2, ARL4A, TMEM14A, PTCD2, TRIT1, BCKDHB, HEBP1, EHD3, ARHGAP10, SPATA7, GNPAT, SERPINE2, CLTCL1, CEP68, ALDH9A1, PARN, RFX5, TFDP2, CRYZ, PLPP1, HMMR, TDRD7, METTL18, ST6GAL1, UBXN2B, GLT8D1, STK39, PFKM, ANKMY2, POLG2, ITGB3BP, MSH2, MMACHC, SHTN1, FHL1, PKD2, FILIP1L, PXMP2, TPD52L1, ACTL6A, EHHADH, RECK, PHF3, TSPAN4, PAFAH1B3, PECR, TRAF5, MPPE1, ITGAV, TCEAL4, SPATA20, UTRN, ICE1, PIK3C2B, SLC35A5, OXCT1, ZNF329, PIP4K2C, XRCC1, GSPT2, MED20, LZTFL1, GCNT1, ZNF85, COL18A1, CEP55, PKP2, DCAF17, THBS4, DHTKD1, C9orf78, ITGAE, BET1, XPA, IGFBP4, PARP4, OSGEPL1, PRPS2, ATF7IP2, HMG20B, NUP160, KRBOX4, SMAD5, ZNF43, HIBCH, OXLD1, ABCB7, UNG, ARL4D, CTDSPL, SNX16, RWDD2B, IFT74, PLXNA1, GCDH, NFYB, ETAA1, CTPS2, CCDC28A, MTERF3, PIGK, METTL1, CDKN3, CKS2, LANCL1, ESYT1, ZC2HC1A, FAM118A, DBF4, AGTPBP1, NQO1, PARP1, ALDOC, DCUN1D4, RNF138, DZIP3, JAG2, AMZ2, POT1, EXTL2, VEZF1, TFB1M, CDC7, PHKB, TSC22D1, ARHGEF2, PPCS, DUS4L, TARBP1, SMC2, GTF3A, BAG4, RPL39L, SMYD3, RITA1, MTR, FUBP1, TOP2B, LETMD1, RETSAT, YEATS4, HDDC2, DCXR, ATP2B4, XPC, GPD1L, ZMYM3, PIGB, FAM120C, TTC30A, AASDHPPT, CDKN1C, DHX40, NT5DC3, AKIP1, SLC44A1, CCDC134, WDR41, NIPSNAP1, THTPA, KIAA0556, BCAR3, NMRK1, PLEKHF2, TOX, SEMA5A, NUCKS1, LRBA, TLN2, BLVRB, GLG1, MOCOS, GTF2H1, TCTN3, EAPP, ACSL3, POLA1, C1RL, CAAP1, CEP83, SLC12A6, APEX1, SFPQ, TOPBP1, ASH2L, ZNF839, DCPS, ASB13, APH1B, PIK3R1, TAF4, PHKA2, PDPR, ACOT13, TSEN2, HSD17B8, C6orf120, MTMR2, FZD7, SRSF8, COG4, WDHD1, IRF9, SLC2A1, MLH1, CBX1, LTBP3, SMARCA1, ANGEL2, CBX5, P3H4, GPATCH1, PSIP1, CCDC25, WDFY3, APOBEC3C, ADD3, DAPK1, EMC1, LIPT1, NPM3, EVC, MAN2B2, NUP43, HSPBAP1, IFT22, EXOSC8, SERGEF, SERPINF1, TRMT5, TTC27, FTO, MRPL34, GATB, MICAL1, SAYSD1, PLIN2, SGCB, CRTAP, FABP3, MRPL40, DSCC1, TTPAL, RBFOX2, CETN3, GAS6, FADD, KANSL2, UNC13B, SPR, KDM1A, GPC1, PXMP4, ZNF236, CCDC6, EGR1, BTD, SNUPN